Organism: Homo sapiens
Source: Harmonizome dataset NIBR DRUG-seq U2OS MoA Box Gene Expression Profiles
Set type: drug perturbation
Association: gene-drug perturbation associations by differential expression of gene following drug perturbation
Measurement: gene expression by RNA-seq

Increased expression (2):
- RRM2 (ribonucleotide reductase regulatory subunit M2)
- ARF1 (ARF GTPase 1)

Set: DA-79-ZD74_1uM
Dose=1uM, Acacetin, Melanin Inhibitors;Xanthine Oxidase Inhibitors targeting XDH (Novartis, 5280442)
Link: https://pubchem.ncbi.nlm.nih.gov/compound/5280442
